# CPC004 VCAP 24H-psb 06126-10.0

Organism: Homo sapiens
Source: Enrichr library LINCS L1000 Chem Pert
Set type: genes differentially expressed after treatment with a drug or compound
Resource: https://clue.io/

Up-regulated or higher (10):
- ABHD2 (abhydrolase domain containing 2, acylglycerol lipase)
- ANKRD12 (ankyrin repeat domain 12)
- APMAP (adipocyte plasma membrane associated protein)
- ARHGAP25 (Rho GTPase activating protein 25)
- ATG9A (autophagy related 9A)
- BIRC5 (baculoviral IAP repeat containing 5)
- CREB3L1 (cAMP responsive element binding protein 3 like 1)
- DPM3 (dolichyl-phosphate mannosyltransferase subunit 3, regulatory)
- KLHL22 (kelch like family member 22)
- TNFRSF25 (TNF receptor superfamily member 25)

Down-regulated or lower (12):
ALDH4A1 CASP10 CDC45 CNIH1 CYP1A2 ECPAS GABRR2 ME2 NPAS2 RPL18 TAF6 ZNF862
